Organism: Homo sapiens
Source: Harmonizome dataset Tahoe Therapeutics Tahoe 100M Perturbation Atlas
Set type: drug perturbation
Association: gene-drug perturbation associations by differential expression of gene following drug perturbation
Measurement: gene expression by RNA-seq

Increased expression (100):
- ASPH (aspartate beta-hydroxylase)
- IGFBP3 (insulin like growth factor binding protein 3)
- CD44 (CD44 molecule (IN blood group))
- CXCL8 (C-X-C motif chemokine ligand 8)
- NRP2 (neuropilin 2)
- TXNRD1 (thioredoxin reductase 1)
- HSPA5 (heat shock protein family A (Hsp70) member 5)
- CA12 (carbonic anhydrase 12)
- SMAD3 (SMAD family member 3)
- SPTBN1 (spectrin beta, non-erythrocytic 1)
- NAMPT (nicotinamide phosphoribosyltransferase)
- YWHAZ (tyrosine 3-monooxygenase/tryptophan 5-monooxygenase activation protein zeta)
- RAI14 (retinoic acid induced 14)
- GAPDH (glyceraldehyde-3-phosphate dehydrogenase)
- PLOD2 (procollagen-lysine,2-oxoglutarate 5-dioxygenase 2)
- NRIP1 (nuclear receptor interacting protein 1)
- FTH1 (ferritin heavy chain 1)
- HSP90B1 (heat shock protein 90 beta family member 1)
- VIM (vimentin)
- CRIM1 (cysteine rich transmembrane BMP regulator 1)
- PAX8 (paired box 8)
- FNDC3B (fibronectin type III domain containing 3B)
- JAK1 (Janus kinase 1)
- MAP1B (microtubule associated protein 1B)
- ANXA1 (annexin A1)
- RNF213 (ring finger protein 213)
- GLIS3 (GLIS family zinc finger 3)
- ABCA1 (ATP binding cassette subfamily A member 1)
- DCBLD2 (discoidin, CUB and LCCL domain containing 2)
- MYH9 (myosin heavy chain 9)
- SERPINE1 (serpin family E member 1)
- P4HB (prolyl 4-hydroxylase subunit beta)
- ANXA2 (annexin A2)
- TRIO (trio Rho guanine nucleotide exchange factor)
- AKR1B1 (aldo-keto reductase family 1 member B)
- CSF1 (colony stimulating factor 1)
- KYNU (kynureninase)
- PKM (pyruvate kinase M1/2)
- PDIA3 (protein disulfide isomerase family A member 3)
- HLA-B (major histocompatibility complex, class I, B)
- ZFP36L1 (ZFP36 like 1 zinc finger CCCH-type)
- PHLDA1 (pleckstrin homology like domain family A member 1)
- ADAM9 (ADAM metallopeptidase domain 9)
- SPARC (secreted protein acidic and cysteine rich)
- CALU (calumenin)
- DDIT4 (DNA damage inducible transcript 4)
- MBNL2 (muscleblind like splicing regulator 2)
- TMSB10 (thymosin beta 10)
- LOXL2 (lysyl oxidase like 2)
- PTPRJ (protein tyrosine phosphatase receptor type J)
- CDCP1 (CUB domain containing protein 1)
- SQSTM1 (sequestosome 1)
- SLTM (SAFB like transcription modulator)
- FAT1 (FAT atypical cadherin 1)
- MYOF (myoferlin)
- UBE2H (ubiquitin conjugating enzyme E2 H)
- ACTN4 (actinin alpha 4)
- HLA-A (major histocompatibility complex, class I, A)
- ITGA3 (integrin subunit alpha 3)
- PLSCR1 (phospholipid scramblase 1)
- UBC (ubiquitin C)
- SOD2 (superoxide dismutase 2)
- PLK2 (polo like kinase 2)
- HSPB1 (heat shock protein family B (small) member 1)
- IMMP2L (inner mitochondrial membrane peptidase subunit 2)
- SPATS2L (spermatogenesis associated serine rich 2 like)
- KPNB1 (karyopherin subunit beta 1)
- CANX (calnexin)
- NRP1 (neuropilin 1)
- SRRM2 (serine/arginine repetitive matrix 2)
- PALM2AKAP2 (PALM2 and AKAP2 fusion)
- EIF4G1 (eukaryotic translation initiation factor 4 gamma 1)
- IFI44L (interferon induced protein 44 like)
- CXXC1 (CXXC finger protein 1)
- SRGAP1 (SLIT-ROBO Rho GTPase activating protein 1)
- RIPK2 (receptor interacting serine/threonine kinase 2)
- PDIA6 (protein disulfide isomerase family A member 6)
- ICAM1 (intercellular adhesion molecule 1)
- ABCC1 (ATP binding cassette subfamily C member 1 (ABCC1 blood group))
- TPM4 (tropomyosin 4)
- MKI67 (marker of proliferation Ki-67)
- PDIA4 (protein disulfide isomerase family A member 4)
- UGCG (UDP-glucose ceramide glucosyltransferase)
- DGKD (diacylglycerol kinase delta)
- IL6ST (interleukin 6 cytokine family signal transducer)
- LMAN1 (lectin, mannose binding 1)
- NFE2L2 (NFE2 like bZIP transcription factor 2)
- TUSC3 (tumor suppressor candidate 3)
- MYO1E (myosin IE)
- RPL19 (ribosomal protein L19)
- RTN4 (reticulon 4)
- UBA6 (ubiquitin like modifier activating enzyme 6)
- APOL1 (apolipoprotein L1)
- PBX1 (PBX homeobox 1)
- EIF2AK2 (eukaryotic translation initiation factor 2 alpha kinase 2)
- TPM1 (tropomyosin 1)
- RPLP1 (ribosomal protein lateral stalk subunit P1)
- GPRC5A (G protein-coupled receptor class C group 5 member A)
- STAT1 (signal transducer and activator of transcription 1)
- XPO1 (exportin 1)

Decreased expression (100):
FRMD4A, GPC6, ZCCHC7, ALCAM, TTC3, SLC5A3, PDE4D, MDM2, ANKRD11, SCFD2, RABGEF1, TFPI, NUP98, TPT1, RPL23, UBAP2, SORCS2, PTK2, KDM6A, KMT2C, AGAP1, KDM4C, INTS6, N4BP1, PNPLA8,
ATP13A3, GLS2, TSC22D2, HAPSTR1, HNRNPC, RPL9, CNOT1, TANC2, DENND4A, MKNK2, NUP214, SPAG9, ITPR1, OXR1, CHD1, TRPM7, HNRNPH1, PCMTD1, PHF20L1, PRPF40A, GSK3B, ASCC3, SLC7A5, RPS8, BIRC6,
GDI2, BLCAP, NFKB1, EIF1, TRIP12, CDK13, RANBP2, LAMA5, RBM33, CGNL1, BBS9, RPL27, SMARCA5, CADM1, THRAP3, PRRC2C, RIGI, UBR1, ARHGAP24, BTAF1, RPS6KA3, RPL34, SLC31A1, MAPK8, HNRNPA2B1,
ZZEF1, VPS13B, COG5, ZMAT3, DNAJC1, AHCTF1, PIEZO1, LINGO2, PDHX, SND1, CEP350, ATP11C, FAM120A, TSPAN9, PTBP3, PTPRF, NIPBL, RPS12, COL5A1, LENG8, KIF5B, IFT74, RPS6KC1, MON2, BRD4

Set: Folic acid_A498
Folic acid perturbation in A498 cell line (Tahoe Therapeutics)
